Organism: Homo sapiens
Source: Enrichr library LINCS L1000 Chem Pert
Set type: genes differentially expressed after treatment with a drug or compound
Resource: https://clue.io/

Up-regulated or higher (123):
AASS ACAT2 ACKR4 ACSBG1 ADRA2A ADRA2B AKAP13 AMOT APBA1 APOE ARHGAP33 ARIH1 ARPC2 ATAD2 ATF5 ATG9A ATP2A3 ATP2C1 ATP6V0C ATP6V1C1 ATXN2L AURKA B9D2 BMP10 CA3
CALU CALY CASC3 CBLB CCDC177 CCHCR1 CCL17 CCR9 CDC14A CELF2 CENPN CEP83 CFLAR CHMP4A CNOT4 COCH CORIN COX5A CREB3L1 CRTC3 CRY2 DDB2 DDX31 DGAT1 DGCR6L
DICER1 DNAJC6 DR1 DUSP22 ELK1 ELOB ELOVL6 EMC8 ENTPD4 FAH FAM163A FDFT1 FERMT2 FZD9 GATA3 GDI2 GGCX GHR GJB3 GNL3L GP9 HACL2 HEBP1 HLF HLTF
HYOU1 IL22RA1 INF2 ING1 ITGA4 ITGB3BP KCTD14 KLHL27 LDHC MBTPS1 MLLT11 MPC2 MSX1 NOX4 NR1H2 NRXN2 NSUN5 NSUN5P1 NTRK2 P4HTM PARD3 PKP3 PLP1 PLXDC1 POU3F2
PPP1R14B PRKX PRX PTGDR RAB15 RAC2 RFPL2 SLC38A6 SPACA9 SRCAP SRPK3 STAT3 STIMATE TANC2 TCERG1 TP53 TP53BP1 UBE3C UBQLN2 VEGFA XK ZWINT ZXDB

Down-regulated or lower (84):
ABHD2, ABL1, ADAM5, ADCY2, ADGB, ADGRG1, ADK, AKIRIN2-AS1, AKR1A1, ALX3, AOAH, AP3S2, ASPH, ATP9A, BATF, BBIP1, C3, CASQ2, CCDC33, CCDC40, CCT8, CDC14A, CEACAM21, CHTOP, CIB2,
CLDN11, CLEC5A, COL2A1, CPS1, CPS1-IT1, CRYGC, DAXX, DCP1A, DCPS, DDR1, DEGS1, DGCR5, DKK3, DLG3, DPYS, DSG2, EBNA1BP2, EGLN1, ENTPD2, EPCIP, EYA2, FGA, FGFR2, FZD7, IFNGR1,
IGF2R, IGFALS, IGFBP1, INTS15, ITGA2B, KCTD12, KIAA0319L, KLHL22, KXD1, LHCGR, LINC01565, LRRC41, LYST, MELK, MTNAP1, NOP14-AS1, OXCT1, P4HA2, PCLAF, PPP1CA, RFC2, RFX5, RUVBL1, SLC35F2, STUB1,
TBC1D16, WDR83OS, ZNF783, ZNF787, ZNF79, ZNHIT2, ZNHIT3, ZNHIT6, ZRSR2

Gene list: CPC008 A375 24H-ncgc00166395-02-10.0
